Ralimetinib dimesylate_LOX-IMVI
Homo sapiens, Harmonizome dataset Tahoe Therapeutics Tahoe 100M Perturbation Atlas

Ralimetinib dimesylate perturbation in LOX-IMVI cell line (Tahoe Therapeutics)

Set type: drug perturbation
Association: gene-drug perturbation associations by differential expression of gene following drug perturbation
Measurement: gene expression by RNA-seq

Increased expression (100):
- HSP90AA1 (heat shock protein 90 alpha family class A member 1)
- RPS12 (ribosomal protein S12)
- ASPH (aspartate beta-hydroxylase)
- RPS3 (ribosomal protein S3)
- RPS17 (ribosomal protein S17)
- HSP90AB1 (heat shock protein 90 alpha family class B member 1)
- RPL23 (ribosomal protein L23)
- RPL37A (ribosomal protein L37a)
- ITGA6 (integrin subunit alpha 6)
- DTNA (dystrobrevin alpha)
- VIM (vimentin)
- RPL12 (ribosomal protein L12)
- PCBP2 (poly(rC) binding protein 2)
- ENO1 (enolase 1)
- MT2A (metallothionein 2A)
- MCTP1 (multiple C2 and transmembrane domain containing 1)
- FLNA (filamin A)
- MARCHF4 (membrane associated ring-CH-type finger 4)
- RPS8 (ribosomal protein S8)
- RPL9 (ribosomal protein L9)
- RRM2 (ribonucleotide reductase regulatory subunit M2)
- ANP32B (acidic nuclear phosphoprotein 32 family member B)
- DYNC1H1 (dynein cytoplasmic 1 heavy chain 1)
- SET (SET nuclear proto-oncogene)
- RPL27 (ribosomal protein L27)
- ERO1A (endoplasmic reticulum oxidoreductase 1 alpha)
- CREB5 (cAMP responsive element binding protein 5)
- RPLP1 (ribosomal protein lateral stalk subunit P1)
- SMC4 (structural maintenance of chromosomes 4)
- MYO6 (myosin VI)
- TMTC2 (transmembrane O-mannosyltransferase targeting cadherins 2)
- MIDEAS (mitotic deacetylase associated SANT domain protein)
- SREK1 (splicing regulatory glutamic acid and lysine rich protein 1)
- EEF1G (eukaryotic translation elongation factor 1 gamma)
- LUC7L3 (LUC7 like 3 pre-mRNA splicing factor)
- PRELID2 (PRELI domain containing 2)
- TPM3 (tropomyosin 3)
- TOP2A (DNA topoisomerase II alpha)
- RASSF8 (Ras association domain family member 8)
- IRS2 (insulin receptor substrate 2)
- MBNL1 (muscleblind like splicing regulator 1)
- RPL7 (ribosomal protein L7)
- SPRED1 (sprouty related EVH1 domain containing 1)
- RPL17-C18orf32 (RPL17-C18orf32 readthrough)
- AKAP9 (A-kinase anchoring protein 9)
- RPS7 (ribosomal protein S7)
- AGAP1 (ArfGAP with GTPase domain, ankyrin repeat and PH domain 1)
- YAP1 (Yes1 associated transcriptional regulator)
- RACK1 (receptor for activated C kinase 1)
- NUP58 (nucleoporin 58)
- PPFIBP1 (PPFIB scaffold protein 1)
- MAP2K1 (mitogen-activated protein kinase kinase 1)
- RPS25 (ribosomal protein S25)
- KTN1 (kinectin 1)
- BCKDHB (branched chain keto acid dehydrogenase E1 subunit beta)
- SMYD3 (SET and MYND domain containing 3)
- SEPTIN7 (septin 7)
- NFIA (nuclear factor I A)
- XPO1 (exportin 1)
- RPL21 (ribosomal protein L21)
- MALT1 (MALT1 paracaspase)
- ANKRD12 (ankyrin repeat domain 12)
- AGTPBP1 (ATP/GTP binding carboxypeptidase 1)
- CHD1L (chromodomain helicase DNA binding protein 1 like)
- HSPD1 (heat shock protein family D (Hsp60) member 1)
- HIVEP2 (HIVEP zinc finger 2)
- PPP3R1 (protein phosphatase 3 regulatory subunit B, alpha)
- MGAT5 (alpha-1,6-mannosylglycoprotein 6-beta-N-acetylglucosaminyltransferase)
- SMARCA2 (SWI/SNF related BAF chromatin remodeling complex subunit ATPase 2)
- EGLN1 (egl-9 family hypoxia inducible factor 1)
- MYC (MYC proto-oncogene, bHLH transcription factor)
- UACA (uveal autoantigen with coiled-coil domains and ankyrin repeats)
- PRKD1 (protein kinase D1)
- TNRC6A (trinucleotide repeat containing adaptor 6A)
- OGT (O-linked N-acetylglucosamine (GlcNAc) transferase)
- PTP4A2 (protein tyrosine phosphatase 4A2)
- KMT2E (lysine methyltransferase 2E (inactive))
- PPP1R15A (protein phosphatase 1 regulatory subunit 15A)
- DNAJC5 (DnaJ heat shock protein family (Hsp40) member C5)
- APLP2 (amyloid beta precursor like protein 2)
- CHD1 (chromodomain helicase DNA binding protein 1)
- MINDY2 (MINDY lysine 48 deubiquitinase 2)
- SYNE2 (spectrin repeat containing nuclear envelope protein 2)
- NAP1L1 (nucleosome assembly protein 1 like 1)
- CEP152 (centrosomal protein 152)
- RPLP0 (ribosomal protein lateral stalk subunit P0)
- HMGA2 (high mobility group AT-hook 2)
- MKI67 (marker of proliferation Ki-67)
- AKAP13 (A-kinase anchoring protein 13)
- ZNF292 (zinc finger protein 292)
- USP33 (ubiquitin specific peptidase 33)
- SPTBN1 (spectrin beta, non-erythrocytic 1)
- PPP1R12B (protein phosphatase 1 regulatory subunit 12B)
- LINGO2 (leucine rich repeat and Ig domain containing 2)
- RPL26 (ribosomal protein L26)
- PNISR (PNN interacting serine and arginine rich protein)
- PNN (pinin, desmosome associated protein)
- SPATS2L (spermatogenesis associated serine rich 2 like)
- ADAM9 (ADAM metallopeptidase domain 9)
- RPL31 (ribosomal protein L31)

Decreased expression (100):
GAPDH, MMP12, LSAMP, PRKG1, AKAP12, ADAMTS6, SLC8A1, PHACTR1, NTM, ACTG1, PABPC1, PLEKHA5, PTCHD4, HSP90B1, HSPA5, PTPRG, EFNA5, AHNAK, SAMD3, CTSB, ERRFI1, KYNU, FN1, BRIP1, FOXP1,
MYO10, GPC6, HAS2, SMURF2, HDAC9, ENKUR, LIMCH1, APBB2, PTK2, CXCL8, FRMD6, SBF2, RUNX1, RIGI, CANX, SIPA1L3, ZFAND3, DST, RAI14, MACF1, VCL, LIMS1, FNDC3B, ERBIN, TRIO,
TM4SF1, TMSB10, JARID2, SRGAP1, EIF1, H1-0, EGR1, BTG1, NF1, KCNMA1, ABL2, ZNF804A, SLC38A2, CDH13, ZNF217, ANK3, NETO1, P4HA1, ADAM19, MICAL2, IFI16, JMJD1C, TXNRD1, PTPRK, CUX1,
KCNQ5, FMN1, UBR5, IGF2BP3, MSR1, CDK6, STAT1, ABCA1, NABP1, MAP4, CFAP251, ADAMTS1, HNRNPK, RASAL2, LPP, BMPR2, KPNA4, TCF12, RAB7A, CHST11, LOC112694756, RPL8, USP34, ASH1L, AEBP2
